# CPC017 A549 24H-trichostatin a-10.0

Organism: Homo sapiens
Source: Enrichr library LINCS L1000 Chem Pert
Set type: genes differentially expressed after treatment with a drug or compound
Resource: https://clue.io/

Up-regulated or higher (70):
ABCB6 ACAT2 AKR1C2 APBB2 APOOL BAP1 BCL6 BCL7C BHMT2 BIRC5 BNIP3 BRD3OS C1orf116 CACNA1D CCNA1 CCNA2 CCND2 CDK10 CEP57 CHRD CLASP2 CMPK1 COL18A1 COL1A1 CPNE3
DR1 DST ECEL1 EI24 ELP4 FRS2 GHR GOLGA1 GSC2 GUCY1B2 H2BC4 HAB1 HNRNPL IFI44L IGF2R KCNK10 KCNQ1 LAP3 LSM14A MAP2K2 MAP3K4 MARS1 MEIS3P1 MTMR7 NBR1
NCR3 NFKB2 NOTCH1 NPAS2 ODR4 P4HA2 PLXND1 PNP PPP1R3D PTMA RAB3GAP2 RC3H2 TCF20 TM4SF1 VCAM1 ZNF783 ZNF79 ZNHIT2 ZNHIT3 ZNHIT6

Down-regulated or lower (142):
- AARSD1 (alanyl-tRNA synthetase domain containing 1)
- AASDHPPT (aminoadipate-semialdehyde dehydrogenase-phosphopantetheinyl transferase)
- ABCC6 (ATP binding cassette subfamily C member 6)
- ACTN4 (actinin alpha 4)
- ADAM11 (ADAM metallopeptidase domain 11)
- ADAM28 (ADAM metallopeptidase domain 28)
- ADCY2 (adenylate cyclase 2)
- AGK (acylglycerol kinase)
- AIMP2 (aminoacyl tRNA synthetase complex interacting multifunctional protein 2)
- ALX3 (ALX homeobox 3)
- AMD1 (adenosylmethionine decarboxylase 1)
- ANKRD12 (ankyrin repeat domain 12)
- AOX1 (aldehyde oxidase 1)
- APBB2 (amyloid beta precursor protein binding family B member 2)
- APEH (acylaminoacyl-peptide hydrolase)
- AQP1 (aquaporin 1 (Colton blood group))
- AQP8 (aquaporin 8)
- ARF1 (ARF GTPase 1)
- ARHGAP25 (Rho GTPase activating protein 25)
- ARHGAP33 (Rho GTPase activating protein 33)
- ARMH3 (armadillo like helical domain containing 3)
- ASCL1 (achaete-scute family bHLH transcription factor 1)
- ATP5PD (ATP synthase peripheral stalk subunit d)
- ATP6V0C (ATPase H+ transporting V0 subunit c)
- ATP6V1D (ATPase H+ transporting V1 subunit D)
- B3GALT1 (beta-1,3-galactosyltransferase 1)
- B4GALT3 (beta-1,4-galactosyltransferase 3)
- BCLAF1 (BCL2 associated transcription factor 1)
- BHLHE40 (basic helix-loop-helix family member e40)
- BIN1 (bridging integrator 1)
- BLCAP (BLCAP apoptosis inducing factor)
- BLK (BLK proto-oncogene, Src family tyrosine kinase)
- BMP1 (bone morphogenetic protein 1)
- BMP5 (bone morphogenetic protein 5)
- BMP6 (bone morphogenetic protein 6)
- BNC2 (basonuclin zinc finger protein 2)
- BSPRY (B-box and SPRY domain containing)
- CACNA1I (calcium voltage-gated channel subunit alpha1 I)
- CACNB1 (calcium voltage-gated channel auxiliary subunit beta 1)
- CASKIN2 (CASK interacting protein 2)
- CASP10 (caspase 10)
- CCL5 (C-C motif chemokine ligand 5)
- CD47 (CD47 molecule)
- CD81 (CD81 molecule)
- CDHR1 (cadherin related family member 1)
- CDK1 (cyclin dependent kinase 1)
- CDKN2D (cyclin dependent kinase inhibitor 2D)
- CFLAR (CASP8 and FADD like apoptosis regulator)
- CGGBP1 (CGG triplet repeat binding protein 1)
- CHD3 (chromodomain helicase DNA binding protein 3)
- CHL1 (cell adhesion molecule L1 like)
- CHRNA4 (cholinergic receptor nicotinic alpha 4 subunit)
- CIB2 (calcium and integrin binding family member 2)
- CLN3 (CLN3 lysosomal/endosomal transmembrane protein, battenin)
- COX7A2 (cytochrome c oxidase subunit 7A2)
- COX7B (cytochrome c oxidase subunit 7B)
- CRB1 (crumbs cell polarity complex component 1)
- CRY2 (cryptochrome circadian regulator 2)
- CSNK1G1 (casein kinase 1 gamma 1)
- CYP1A1 (cytochrome P450 family 1 subfamily A member 1)
- CYP4A11 (cytochrome P450 family 4 subfamily A member 11)
- DAXX (death domain associated protein)
- DCAF8 (DDB1 and CUL4 associated factor 8)
- DCK (deoxycytidine kinase)
- DDR1 (discoidin domain receptor tyrosine kinase 1)
- DEGS1 (delta 4-desaturase, sphingolipid 1)
- DIRAS3 (DIRAS family GTPase 3)
- DNAJC12 (DnaJ heat shock protein family (Hsp40) member C12)
- DSP (desmoplakin)
- EHD1 (EH domain containing 1)
- EHMT1 (euchromatic histone lysine methyltransferase 1)
- EIF1AX (eukaryotic translation initiation factor 1A X-linked)
- ELK4 (ETS transcription factor ELK4)
- EMX1 (empty spiracles homeobox 1)
- EP300 (EP300 lysine acetyltransferase)
- EPM2A (EPM2A glucan phosphatase, laforin)
- EPS8 (EGFR pathway substrate 8, signaling adaptor)
- ERAP1 (endoplasmic reticulum aminopeptidase 1)
- ERGIC3 (ERGIC and golgi 3)
- ERLIN1 (ER lipid raft associated 1)
- FDFT1 (farnesyl-diphosphate farnesyltransferase 1)
- FGFR3 (fibroblast growth factor receptor 3)
- FOSL1 (FOS like 1, AP-1 transcription factor subunit)
- FOXD2 (forkhead box D2)
- FOXF1 (forkhead box F1)
- FPGT (fucose-1-phosphate guanylyltransferase)
- FUBP1 (far upstream element binding protein 1)
- GABRR2 (gamma-aminobutyric acid type A receptor subunit rho2)
- GAPDH (glyceraldehyde-3-phosphate dehydrogenase)
- GDI2 (GDP dissociation inhibitor 2)
- GHITM (growth hormone inducible transmembrane protein)
- GPRASP3 (G protein-coupled receptor associated sorting protein family member 3)
- H2BC8 (H2B clustered histone 8)
- HAX1 (HCLS1 associated protein X-1)
- HBB (hemoglobin subunit beta)
- HEG1 (heart development protein with EGF like domains 1)
- HHEX (hematopoietically expressed homeobox)
- HLA-DRA (major histocompatibility complex, class II, DR alpha)
- ITGB3BP (integrin subunit beta 3 binding protein)
- JMJD6 (jumonji domain containing 6, arginine demethylase and lysine hydroxylase)
- KCND3 (potassium voltage-gated channel subfamily D member 3)
- LINC00574 (long independently transcribed non-coding RNA 574)
- LINC01558 (long intergenic non-protein coding RNA 1558)
- MAPK13 (mitogen-activated protein kinase 13)
- MAPKAPK5-AS1 (MAPKAPK5 antisense RNA 1)
- METTL4 (methyltransferase 4, N6-adenosine)
- MISP (mitotic spindle positioning)
- MSH6 (mutS homolog 6)
- MYL9 (myosin light chain 9)
- NMT1 (N-myristoyltransferase 1)
- NOC2L (NOC2 like nucleolar associated transcriptional repressor)
- NOSIP (nitric oxide synthase interacting protein)
- PDGFA (platelet derived growth factor subunit A)
- PGM1 (phosphoglucomutase 1)
- PIGB (phosphatidylinositol glycan anchor biosynthesis class B)
- POLD4 (DNA polymerase delta 4, accessory subunit)
- POP4 (POP4 ribonuclease P/MRP subunit)
- PRDX6 (peroxiredoxin 6)
- QTMAN (queuosine-tRNA mannosyltransferase)
- RAB21 (RAB21, member RAS oncogene family)
- RAC2 (Rac family small GTPase 2)
- RB1 (RB transcriptional corepressor 1)
- RFX5 (regulatory factor X5)
- RPAP1 (RNA polymerase II associated protein 1)
- SFN (stratifin)
- SH3BP5 (SH3 domain binding protein 5)
- SHB (SH2 domain containing adaptor protein B)
- SHC1 (SHC adaptor protein 1)
- SKIC2 (SKI2 subunit of superkiller complex)
- SLC25A46 (solute carrier family 25 member 46)
- SMNDC1 (survival motor neuron domain containing 1)
- STAT5B (signal transducer and activator of transcription 5B)
- TATDN2 (TatD DNase domain containing 2)
- TMCO1 (transmembrane and coiled-coil domains 1)
- TMEM258 (transmembrane protein 258)
- TOP2A (DNA topoisomerase II alpha)
- UBE2L6 (ubiquitin conjugating enzyme E2 L6)
- UBE3C (ubiquitin protein ligase E3C)
- USP14 (ubiquitin specific peptidase 14)
- WASF3 (WASP family member 3)
- ZC2HC1C (zinc finger C2HC-type containing 1C)
- ZDHHC6 (zDHHC palmitoyltransferase 6)
